# CPC006 SW948 6H-bi 2536-10.0

Organism: Homo sapiens
Source: Enrichr library LINCS L1000 Chem Pert
Set type: genes differentially expressed after treatment with a drug or compound
Resource: https://clue.io/

Up-regulated or higher (92):
SKP1, CLEC4A, INKA2, GOLGA2, TCF20, CLCN7, P4HA2, APOF, PRKCQ, KERA, C1orf116, CDS2, BRD3OS, MIA2, ATF4, ATP6V0A1, ATXN2L, CUL4A, APOE, CARMIL1, CCKBR, HMOX2, NSG2, ENSA, HTR5A,
ZNF629, BBIP1, CALD1, TCP10L3, TLCD3A, CNOT8, EI24, BMP15, APRT, PATJ, TAF1A, ZNF83, ODR4, PAGR1, CEP68, ARHGAP28, DYRK2, HSPA1L, CCND1, AFF1, PDE4DIP, LY75, INF2, CLU, RSU1,
TM9SF1, CYP2C9, WWC2, TWF2, PPFIBP2, IDH2, APBB2, ZDHHC11, ISYNA1, AIRIM, UTP14A, ZNF821, SZRD1, LSM14A, ARHGAP33, PPIA, IFNGR1, CBLL1, FOXC2, CCND2, FAM174C, OR10J1, KDM4A, AVP, ACOX1,
NEU2, KIF15, CA12, NPM1, COX7C, NOTCH1, COL4A3, LMF2, C5, UBQLN2, CPA2, AHCYL2, MSX1, COL18A1, DCLK1, CAPN9, BCL7C

Down-regulated or lower (64):
DAXX, AGPAT1, PRR15L, BEND5, NIPSNAP1, TP53, BCL2L10, ACOT7, CAPN1, B4GALT4, SOX11, NUS1P3, ARNT2, ALDH18A1, MAU2, SMNDC1, CHI3L1, SIKE1, CFAP410, ZMYM2, SSTR3, TPM1, XBP1, CD209, VPS72,
JMJD6, NUSAP1, EVA1B, CNDP2, GDI2, ERBB3, BMP1, BBIP1, APOBR, HOOK1, ATP6V1D, CBS, SLC3A2, CADM1, AQP1, ARHGEF12, MTCL1, FUT9, JADE2, CDV3, GFRA4, RECK, CROCC, CCL5, CDK5RAP3,
ADM, GNPDA1, RPL39L, GTF3A, CASP3, EHMT1, IL16, MACF1, ADSS2, DDIT4, BNC2, FAM50A, ACAN, RUVBL1
